Organism: Mus musculus
Source: Enrichr library RNAseq Automatic GEO Signatures Mouse
Set type: genes differentially expressed between conditions of a GEO RNA-seq study

Up-regulated or higher (250):
1700001F09Rik, Actn1, Adamts1, Adm, Akap12, Akr1b8, Ampd3, Anxa2, Anxa3, Arl4c, Arpc1b, Asns, Atf3, Atf4, Atf5, B4galnt1, Bag2, Bag3, Baz1a, Blvrb, Btg1, Btg2, Btg3, Ca13, Capg,
Capn2, Ccn1, Cd24a, Cd68, Cdc42ep4, Cdkn1a, Cebpd, Chka, Chrnb1, Clcf1, Cldn1, Cldn4, Cldn7, Clic1, Clu, Crct1, Creb5, Csrnp1, Ctsd, Cxadr, Cyp3a13, Dcdc2a, Ddit3, Ddit4, Ddx21,
Dusp5, Dusp8, Dysf, Eaf1, Efhd2, Efr3b, Egr1, Ehd4, Eif1a, Eif4ebp1, Emp1, Nbl1, Epha2, Ercc1, Esyt1, F2rl1, F3, Fgg, Flna, Fosl1, Fosl2, Fubp1, Gadd45a, Gch1, Gdf15,
Gm10375, Golm1, Golt1b, Gpatch4, Gprc5a, Gsta1, H2-Q1, H2-T11-ps, Havcr1, Hbegf, Heatr1, Hgsnat, Hmga1, Hmox1, Hpcal4, Hsp90aa1, Hspa1a, Hspa1b, Hspa5, Hspb1, Hspb8, Ier2, Ier5, Ifrd1, Igf2bp2,
Il36a, Itga3, Jun, Junb, Kctd1, Kctd5, Klf5, Klf6, Krt18, Krt20, Lamc2, Lcn2, Lgals3, Litaf, Lrp13, Lrrc32, Lrrc59, Lrrfip1, Lrrfip2, Maff, Mak16, Mal2, Map7d1, Mapk6, Mex3c,
Mmp10, Mob3a, Msn, Mt2, Mthfd2, Muc1, Mvp, Mybbp1a, Myof, Nefm, Nek6, Nfil3, Nipal1, Nop58, Nptx2, Nras, Nrcam, Nt5dc3, Oser1, Osmr, Pdlim7, Pea15a, Pgm1, Phc2, Phlda1,
Pip5k1a, Plaur, Plin2, Plk3, Plp2, Ppp1r15a, Procr, Prrg4, Ptger4, Ptp4a1, Ptpn12, Ptrh1, Pvr, Pxdc1, Qsox1, Rap2b, Rcan1, Rin1, Rnd3, RP24-560O24.2, Rras2, Rtn4, Runx1, S100a10, S100a11,
S100a6, Sbno2, Sdc1, Sec24d, Sema3f, Serpinb6a, Serpinb9, Serpine1, Sertad1, Sfn, Spp1, Sh3bgrl3, Slc12a4, Slc16a1, Slc25a24, Slc2a1, Slc35e4, Slc38a2, Slc39a6, Slc7a1, Slc7a5, Slco2a1, Smox, Smpdl3b, Socs3,
Xdh, Sox9, Spred3, Sprr2f, Spry2, Spsb1, Srxn1, Sstr5, Stat3, Sytl2, Tacstd2, Tagln, Tes, Tgif1, Tinagl1, Tmbim1, Tmem184b, Tmem43, Tmprss11f, Tmsb10, Tnfrsf12a, Tnfrsf1a, Tnfrsf23, Tpm3, Tpm4,
Trib1, Trib3, Tsc22d1, Tspan8, Tuba1a, Tuba1b, Tuba1c, Tubb2a, Tubb2b, Tubb5, Tubb6, Txnrd1, Ube2g2, Uchl1, Vasp, Vat1, Vcl, Vmn1r-ps128, Vopp1, Vps37b, Ybx3, Ywhag, Ywhah, Zfand2a, Zwint

Down-regulated or lower (250):
4833439L19Rik, Aadat, Abat, Abcb8, Abhd14b, Abhd3, Acad11, Acadm, Acat1, Acbd4, Acmsd, Acox3, Acp6, Acsm1, Acsm2, Acsm3, Acsm5, Acss2, Acy3, Adhfe1, Afm, Afmid, Agxt2, Ak3, Ak4,
Akr1c14, Akr1c21, Akr1d1, Akr1e1, Aldh4a1, Aldh5a1, Aldh6a1, Aldh9a1, Alpl, Amacr, Ankrd13c, Anpep, Dao, Apeh, Aqp1, Aqp11, Arl6ip1, Arsb, Aspa, Ass1, Atp6v0e2, B3galt5, B3gat2, BC025446, Bcat2,
Bkgd, Bnip3, Bphl, Bpnt1, Bsnd, C1qtnf3, Ca14, Ca4, Calml4, Cela1, Ces1e, Chpt1, Cideb, Cldn10, Cltrn, Cmah, Cmbl, Cndp1, Coq8a, Coq9, Crot, Cryl1, Csad, Scp2, Cyp2j11,
Cyp2j5, D2hgdh, D630023F18Rik, Ddah1, Decr2, Def8, Dglucy, Dhrs3, Dhtkd1, Dmtn, Dnajc12, Dnajc19, Egf, Enpp3, Hlf, Faah, Fads2, Fah, Fam107a, Fam151a, Fbp1, Fmo1, Fmo2, Folr1, Galm,
Galnt11, Gas2, Gas6, Gatd3a, Gatm, Gcdh, Gcnt1, Ghr, Gjb2, Gk, Glb1l, Glyctk, Gm11992, Gnpda1, Gstz1, Haao, Hadh, Hao2, Hgd, Hibadh, Hmgcs1, Hnf4a, Hook2, Hpn, Hsd17b11,
Hsd3b2, Hsd3b8, Hykk, Igfbp4, Inmt, Isoc2a, Ivd, Keg1, Kl, Kmo, L2hgdh, Lactb2, Lrpap1, Lrrk2, Lzts3, Macrod2, Maf, Mcrip2, Mep1b, Mgat3, Miox, Mmut, Mpv17l, Mthfd1, Nat8f1,
Nepn, Nherf4, Nipsnap1, Nit2, Nlrp6, Nmrk1, Nnt, Oxct1, Pah, Pank1, Papss2, Paqr7, Paqr9, Pbld2, Pcbd1, Pdk2, Pdp2, Pdzk1, Pdzk1ip1, Pecr, Pgap6, Pipox, Pm20d1, Pnkd, Ppp1r1a,
Prkcz, Pter, Ptgr2, Pxmp4, Pyroxd2, Qdpr, Rab11fip3, Rbl2, Rdh16, Rhcg, Sardh, Scrn3, Sema4g, Sfxn2, Sirt3, Slc13a2, Slc13a3, Slc16a2, Slc16a9, Slc18a1, Slc22a12, Slc22a2, Slc22a28, Slc22a5, Slc22a6,
Slc25a10, Slc25a42, Slc27a2, Slc2a2, Slc31a1, Slc34a1, Slc37a4, Slc3a1, Slc46a3, Slc47a1, Slc4a4, Slc51a, Slc5a11, Slc5a8, Slc6a20b, Slc7a13, Slc7a7, Slc7a8, Slc7a9, Slc9a8, Smarca2, Snn, Sod2, Sord, Srr,
St8sia1, Sult1c2, Sypl2, Tbc1d13, Tcea3, Them7, Thnsl2, Tln2, Tmem106a, Tmem174, Tmem64, Tmem86a, Tmt1a, Tnfaip8, Tpk1, Tpmt, Trmt2b, Ttc36, Ttc38, Ugt3a1, Upb1, Vdr, Vnn1, Vwa8, Xylb

Set: Sox9 Stress-Responsive Vgf Tubular GSE153625 1
Study: GSE153625
